Organism: Homo sapiens
Source: Harmonizome dataset Carcinogenome Chemical Perturbation Carcinogenicity Signatures
Set type: small molecule perturbation
Association: gene-small molecule perturbation associations by differential expression of gene following small molecule perturbation
Measurement: gene expression by L1000 assay

Increased expression (1000):
CDPF1, LCN2, FOSL1, KLHL21, HSPA1A, FRS2, HMOX1, ABHD4, TIPARP, MCOLN1, KHDC4, GFPT1, ANKRD10, RNMT, TXNRD1, TIMP2, CNPY3, PMAIP1, DNAJB1, GFOD1, DNAJB2, H2BC12, BAG3, TSC22D3, TXNL4B,
P4HA2, HSPA1B, CARMIL1, HSPA6, TES, GADD45B, GNAI1, ZFP36, H2BC21, CTSL, FOXO3, NUP58, KDM5A, HSPB1, USP6NL, LYN, GADD45A, TUFT1, PPP1R13B, ETS1, DDIT4, ATF3, CCL2, IGF2BP2, ADGRE5,
NOTCH1, EED, TRIB1, GOLT1B, NPC1, TESK1, HERPUD1, EDN1, ARL4C, NR3C1, MALT1, HAT1, EGR1, DHDDS, BLCAP, TERF2IP, UBQLN2, NPDC1, TSPYL2, FOS, NDEL1, MCUR1, RAB11FIP1, GPATCH2L, RIOK3,
RIPK1, WDR47, ELF4, PIK3CA, UBE2L6, ARC, ZNF394, FUT1, HERC6, MACO1, PTPN1, OSER1, MYLIP, SNAI2, SOCS2, IL1B, SOWAHC, MXI1, MLLT11, XPO4, ANKRD12, DNAJB4, PRRG4, CIRSR, ZNF34,
JOSD1, MTHFD2, ADI1, PPP1R15A, RND3, IFNAR1, RELB, MMAB, MICALL1, BCAS2, YPEL5, CHRFAM7A, FZD7, BZW2, TP53BP2, OSGIN1, ZBTB43, H2BC6, GATA3, ZNG1A, MAP1LC3B, MTCH1, GPATCH8, HIVEP1, CHAC1,
CNNM4, H1-5, FZD1, PPARG, VCPIP1, ATP11B, FAM53C, SLC27A3, IER5, NUDT9, PHF1, SPAG9, HPSE, ARMCX5-GPRASP2, HIC1, SQSTM1, ECD, MED17, F11R, STK10, ZNF557, SLC6A9, USPL1, BNIP3L, CTNNAL1,
THBD, MAFG, RMC1, IFRD1, ARFIP2, TBCC, AQP8, MAFF, SERINC1, REL, LGMN, RND1, JMJD6, SLC1A3, BRSK2, GTF2B, TBC1D15, PI4K2A, OSBPL1A, SH3BP5, GUCA2B, LDAF1, NCOA3, LRP12, KLHL24,
NR2C2, TCEA2, SOX2, CAB39L, MKRN1, RASA4B, SFTPB, ANO10, KLF7, SPTLC2, CYCS, IL9, COQ10B, H2BC3, HTRA1, LIN37, TWF2, CYTH1, ELL, SMIM40, EMC3, TTC21B, TRIM52, HSPH1, DNTTIP2,
PRKAG2, C6orf89, MAD2L1BP, CDK5R1, H2BC4, CIAO3, ARID4B, CABP2, SERPINB2, KDM6B, HIVEP2, SUCO, PDE8A, PLP2, CYTH3, ATP6V1D, H2BC14, SMNDC1, PRKCD, ODR4, NEU2, LPAR2, RNF11, NRDE2, GCC1,
H2BC9, TCP11L1, FEM1C, THUMPD2, OPRD1, CA4, WRN, ZNF254, AP4E1, CLN8, NTRK1, PLEKHB2, ANKRD11, PLA2G4A, CAPN1, DYNC2H1, ZNF410, CAVIN1, CENPC, LOC127933115, KLF11, MAPKBP1, PTPN21, HHLA2, QTMAN,
ATP2C1, ZBTB10, ARHGAP45, SNAI1, ZNF212, LOC128125814, PKD2L2, ZNF506, VSX1, GHR, ID2, CLDN14, CCL5, PYY, KLK14, VSIG2, FFAR3, CCDC28A, LFNG, NR1H2, ABL1, APOBR, FOXB1, CEP192, WNT7B,
FASTKD5, CENPQ, TNFRSF10D, ROM1, IGF1R, TNFRSF11A, CCNA1, RBM22, BICRAL, HECA, PLEKHH3, VENTX, MSRA, GNAI2, FOXC2, ABCC5, PSMD9, ZNF222, QPCTL, ROBO3, GNB1L, BAMBI, IL11, RASA4, PITX3,
RPL39L, P3H2, CEBPZ, IL10RA, ABHD8, BBC3, CGB8, KCNC4, GBX2, EDEM1, EPN3, TRAF6, SLC36A1, EIF2AK3, NFKBIL1, ARIH1, RASAL2, ZNF10, R3HCC1L, CABP1, OFD1, TLR3, ARAP2, CD2AP, GABARAPL1,
FRMPD4, AFF4, TEF, CLIC2, INSL5, TAF13, SAR1A, HDAC5, GPR87, MYO5A, PXDC1, PPP2R5E, CDKN2AIP, IL26, RB1CC1, RNASE7, SLC10A3, IL18RAP, CCR6, PLA2G2F, UVRAG, H1-2, KIAA0319, CDK3, RSRC2,
ATP6V1E1, PTK2, CREB5, ALKBH1, NGFR, USP36, EPHA3, ZNF12, BARX1, SORBS3, ZC3H15, CHD1, MECP2, HOXA2, TULP1, UPF3B, ZDHHC18, GATAD1, PIGA, CYSLTR1, MAP3K14, DNAAF8, MMP1, CTSD, ZNF362,
KLF13, NSUN3, RBM48, ZMYM5, SMURF1, ZFYVE26, ULBP2, PRMT8, ARL8B, DCTN4, SNW1, PDE6A, SEMA7A, KIF5C, SGCG, PANX1, PLEKHO2, OCLN, KL, CERT1, DSTYK, PRR15L, FICD, MYNN, EPB41L4A,
ADAMTS8, ALOXE3, AMN, VAMP7, KITLG, RCE1, SAYSD1, ERC2, VGLL1, STX3, PCDHGA11, SULT4A1, MAGIX, UPP1, NFKBIA, CPEB3, YJU2B, SNX7, SENP5, PTPRS, BRD2, ZBTB3, BMP2, ZBTB11, CPM,
SLC9A3, SERTAD2, DERL1, SPIN2A, SNIP1, GNL2, GHSR, TNFSF9, CDK7, MUC1, SMURF2, FOXD3, SLC9A2, HSPD1, PRKAA1, SCN1B, NEUROG3, ATG12, H2BC17, STYK1, EMX1, ZFC3H1, NHERF4, MOCS1, TCF15,
BIRC2, TRAK2, TPD52L2, HSF4, CHD6, NMUR1, LSG1, ARHGEF2, RAB21, TRAPPC6A, TENT4A, CYLD, RGPD8, DGKE, GPR39, SLC25A28, PICK1, EFCAB14, ETV2, MS4A12, DOCK5, RLF, PTPN14, YIPF5, UCP1,
LBX1, TRIP11, NEUROG2, CAPN11, BAD, MED9, SPSB1, THSD1, GALR2, CSGALNACT2, RBM15, RNF139, CTNS, KRT9, DUSP14, GJA5, TAX1BP1, UFD1, ADAP2, FGF8, FSCN2, LY6G5C, DYRK3, JUN, CRCP,
RAB27B, ADAM9, GNAT2, RUSC2, ABL2, FGF12, PELI1, SSTR3, GPR31, GSTA1, TLX3, PRKRIP1, TBC1D22B, ATG4A, PARP11, DUSP7, IL37, TTBK2, XCL1, AOC2, CEBPD, DGKG, DCLK1, IFT20, NGF,
DIS3, PTCD2, LMX1B, EPX, PDE1B, CCNL1, TXK, YTHDC1, HSPA13, PPP3R1, FOXD1, P2RX2, HOXA1, DOHH, CCNT2, TMEM156, ADCYAP1, ZNF154, LRRC8E, CELF3, GCLC, KBTBD2, PTPN4, PCGF1, DDX27,
MTNR1B, CLCA4, AMOTL2, PDLIM1, STEEP1, TICAM1, TCF21, NTN1, CGRRF1, DCAF1, IER3, TMEM223, SHOX2, MXD1, CITED2, WNT3, SLC4A5, GPR183, CASP10, MYZAP, ICAM5, NAA16, GRAPL, TESPA1, FGFR2,
RPS6KA5, NUP153, DCAF13, GNAT1, IKZF4, ITFG1, COL4A2, RFX1, FGF18, ADRA1B, BMP3, FOLR3, CEBPE, EMSY, AHCYL2, GAREM1, CEACAM8, HSPA1L, RRAGC, SEMA3E, NME8, TMEM127, CD55, SPINT1, MORC3,
DNAJB9, IL3RA, TMEM132A, SSTR5, MMP23B, IPO13, MSX2, KLRB1, LMO1, CCDC93, SLC4A1AP, RTN4, NIBAN1, SNAPC2, DCAF4, GPR162, DUSP11, FCER1G, STAM2, KIAA0513, UFM1, ERO1B, NABP1, SACK1E, ADGRG3,
MC3R, GPR63, GUCA2A, AIFM2, SUPV3L1, SST, BEST2, IL36R, UBXN7, IKZF5, EXOC6B, NPAS1, PPARD, CRX, ZNF140, CD177, PHTF1, PHKG1, SYNGAP1, SMPDL3B, SCRT1, OSGIN2, PTPRR, PIAS1, MYO16,
PSPC1, KLF9, CSNK1G1, POLR1D, BCL2L11, SUV39H2, MYL9, TP73, ELL2, ZRSR2, IL18BP, OMP, OXR1, AMH, ALAS2, RUBCN, FGL2, ISCA1, MS4A2, TREML2, GRK1, GPC1, TRIM38, CYP4F11, SPINK1,
IL7R, KLF10, CLCF1, CNOT4, DPF1, CCNT1, SASH1, ELK4, GAB2, GNRH1, PITPNM3, TJAP1, NOL3, CALHM2, MMP2, ANO1, NMRK1, SOX18, TMEM212, KLHL26, KCNQ4, CCDC121, THAP10, NXPH4, IFNW1,
TAF4B, KCNK5, CNTN5, ISG20L2, PLSCR3, FAM13B, MYF5, TBXA2R, UBXN1, ARFGEF1, DSE, GOLGA4, SLC39A7, CCDC71, RBBP5, BEST1, SEL1L, GJA9, MKRN3, CAV1, FOSB, CD160, CCNK, CCNJ, NEFM,
MMP13, UPK1A, AXL, SREK1IP1, LARP6, CATSPERH, BPGM, FEZ2, ZCCHC14, C2CD3, OPA3, RAD51B, PMS2, KIAA1614, APBB1, XIAP, HCN4, EFNA2, CAMTA1, TUT7, RUNX1, AIPL1, UBE2H, IGFALS, SECISBP2L,
RNF103, EMC10, TMEM87A, ALAS1, GAL3ST4, RAB8B, STAG2, VCPKMT, FBXL18, CDKL1, VPS37B, CCT8L2, SMIM29, SIRT1, PCYT1A, MAPRE2, VRTN, JPH3, PPP2CB, ZBP1, TXNIP, VEGFD, STBD1, HOXA4, PPP2R5B,
CREB3L2, ADAMTS1, ZNF75D, LRCH1, MBTD1, IL18R1, ADAMTS13, FBXW10B, FASLG, TPPP, PCDHA2, ST3GAL1, FAABTP, ADGRD2, DCUN1D2, TIMM50, CLIP4, ANKS1B, KCNJ3, CDK5RAP2, NDRG1, LHX6, SLC15A3, PCDH17, PPM1B,
TLR6, HAPSTR1, MICB, ADCYAP1R1, USP3, ZNF675, IL22, FABP2, SLC3A2, GRIN2A, VPS37C, MOSPD1, OLFML2A, ETV6, ACVRL1, DEFA4, MTERF4, PAX7, ANXA8L1, CD9, FKBP14, PCSK5, DNAJC3, PEA15, BIRC3,
PALS1, OGA, H2AC6, DDA1, EMCN, FMNL3, PPFIA3, SOX15, XCR1, OLR1, TSC22D2, RAPGEF2, DLX5, SSTR1, PLCH2, LRTM1, CHD7, CDX4, RXFP3, ZBTB32, CASZ1, NXPH3, TLR1, DOCK10, FOXO4,
H2AC19, CPLX3, PRDM4, TMEM140, FOXC1, NHLH1, MAFB, GPR176, BSDC1, CDKL5, KRT12, HSFX2, CNPY4, TSGA10, MAFK, KCNE1, PLAUR, APOBEC3G, ZSCAN26, AGO2, MAP3K13, CLDN8, SRP19, TOR1AIP2, STMN3,
NPIPA6, SLC38A1, ADGB, ARHGAP33, ZBTB7A, EIF5A2, BTK, RGS10, DNAJC6, KPNA4, CASP5, BMPR2, HLA-E, TRIM11, PTPRK, MLLT1, JPH2, DPP4, PRRC2C, ZFAND5, EVI2B, CASP4, TRMT61A, GPRASP1, CABYR,
NECAP1, SHH, BMP5, SLCO3A1, DIO3, PIP5K1C, SLC35F5, NHLH2, WIPI1, PTPN2, CCNB1IP1, ALX4, DRC8, SNPH, HOXB8, AHSA1, GPR25, RGS20, PTPRC, ARHGEF17, BTBD7, RIC3, LORICRIN, ZBTB40, RNF13,
CLCN4, MICA, RRS1, ZC3H7A, GNLY, S1PR5, CBARP, SLC4A1, ZFPL1, TSPAN12, DCC, CLCN6, JMJD1C, STX4, PDZK1IP1, REV1, MT1M, ADAM20, CHPF, CEP57, NVL, ABCA12, PLEKHM2, SMG1, DUSP8,
HBEGF, UGT1A8, GATAD2A, NXF3, CYP4B1, TACSTD2, FOXD2, ADM, EMP1, YAP1, SUPT7L, YIPF3, KLHL1, PAGE1, CLDN5, RBFOX2, SHB, MORN1, GPRIN1, PLCE1, NCF2, TRIM58, LINC02854, SEPTIN10, FBXW7,
ASXL3, SPRED2, TMEM144, CACNB3, H1-4, PPP1R10, HAND2, CARD9, RPS6KA6, WLS, RNF17, ILRUN, ELANE, PGLYRP1, GUCY2F, CDKN1C, SIGLEC6, HROB, TRPM8, WNT6, CACNA1B, ZBTB7C, PDCD1, GNA11, TRIM3

Decreased expression (717):
RPS4Y1, TIMM9, ETFB, C2CD5, B4GAT1, INTS3, MELK, CDC20, MRPS16, STUB1, NUP85, SCAND1, PCCB, TRAP1, STAMBP, MRPL12, SKIC2, GALE, PGM1, CCNA2, RUVBL1, COG2, MRPS2, SLC5A6, NUP93,
DDB2, THAP11, BDH1, PSMG1, CDK4, PECR, HEATR1, POLR2I, DECR1, PCK2, AKR7A2, TOP2A, POLE2, CCDC86, RRAGA, NIPSNAP1, IARS2, COG4, LDHD, ADO, MRPL19, PSME2, CRYZ, PARP1, PLEKHJ1,
PLK1, ZDHHC6, CDK1, NNT, RPP38, NT5DC2, CNDP2, GLOD4, COG7, SUV39H1, CEBPA, PCBD1, STOML2, RPIA, STK25, PLS1, PSME1, SLC25A13, HMGA2, SACM1L, TARBP1, PYGL, COA3, GNAS, ISOC1,
HSD17B11, CHMP6, LAGE3, NENF, CHMP4B, TCTN1, PKIG, PAFAH1B3, MRPS7, ICAM3, ELAC2, NISCH, PIH1D1, GPS1, ACOD1, SLC2A6, TSEN2, BLVRA, UBE2C, HSD17B10, SLC35A1, NDUFA3, AGMAT, CHEK1, UROS,
ZW10, PGAM4, PCNA, KLHDC2, PIP4K2B, PTOV1, MYCBP, DERA, MRPL23, SLC37A4, SLC35B1, PDF, XPNPEP1, CDCA8, SOAT2, ELAVL1, ASCC3, MTG1, PLOD3, NFIL3, RSU1, DDX3Y, TBC1D16, ALG6, UQCR10,
TIMELESS, HS2ST1, ASPSCR1, TMEM50A, EBNA1BP2, DCPS, DAG1, THYN1, FKBP3, KIF11, GAA, ENOPH1, MAD2L1, POLR3K, EMC9, COQ9, ZDHHC24, ABCB6, ASF1B, APRT, MCAT, MYL6B, MTCH2, APEH, TRAPPC3,
MRPL58, FOCAD, NIT1, ST6GALNAC2, ANXA7, LSM6, ITGAE, SKIC8, ERO1A, FDFT1, AGL, POLR1A, DLGAP5, PIK3R4, TMED10, DNMT1, ENDOG, MAPK13, SNX17, S100A4, ARL6IP4, STMN1, SDHB, IPO4, MTA1,
CETN3, ATP5MC1, CCNF, FIS1, MARCKSL1, NUP133, APOH, SNF8, OXLD1, AIMP2, RBBP4, MRPL46, LBR, GET1, TUBG1, LRIG1, HEATR3, KANSL1, KIF15, TMEM33, POLDIP2, KLHL9, NCK1, TMEM186, CDKN3,
TMEM147, ACP6, LRRC20, MPST, HSPBP1, MED28, WDR77, ADAM10, MGST2, PCM1, TMEM177, MIS18A, STAP2, DPH2, AURKB, GOT2, PDHB, DHRS7, HADH, PXMP2, GCSH, ATP7B, SEPHS1, NMT1, DCXR,
RAB4A, PPP2R1A, KIF14, CCNB2, PEPD, GINS1, TFDP1, MGMT, RRP1B, SRSF9, SSRP1, MYBL2, NCAPH, PEBP1, TFB1M, FARSA, THTPA, TROAP, MACF1, MRPS33, SLC27A5, ZWINT, ATP5ME, CPNE1, TMX1,
GTF2H5, SPDL1, MTHFD1, MYLK, SUCLG2, ACO1, CD320, POP5, CDCA3, PYCR1, MRPL4, PRMT1, STAT1, CARM1, MRPL35, LSM2, ERBB3, TUFM, CDC25B, TPX2, TIMM23, CNIH1, IFT81, C5, MAP3K4,
S100A9, ASGR2, RPS27L, PACSIN3, IBTK, ZNF318, NFS1, CKAP5, SLC25A10, HDAC1, COX17, DAPL1, GALT, TRAPPC12, TRIP13, SNRNP25, DCTD, ITIH2, AHSG, FAM216A, GFUS, POLD4, ABCG5, EIPR1, BLOC1S1,
DNAAF2, PREB, CCNB1, DUS1L, NUP37, HMMR, PPP4C, ATIC, FASTKD3, RUVBL2, GALK1, DET1, SLC25A11, SLC22A3, SPDEF, TIMM10, MRPL3, MNAT1, NLRX1, NDUFS3, TYK2, RMI1, NCAPD3, FDXR, PPP6R1,
G3BP1, TMEM106C, IGFBP1, TRIM28, ZNF586, PAXIP1, ASPM, CENPX, OXA1L, SPG7, DHX30, SARS2, MRPS35, GNPAT, NEDD8, ACTA2, IDE, MRTFB, AURKA, GRHPR, F5, NDUFB11, NME4, ORMDL2, USP22,
NUTF2, SCCPDH, SLC25A46, GTF3C1, ISOC2, DSG2, TSPAN4, SIRT3, ENTPD6, PPP1CA, CCDC90B, ITGB1BP1, COQ3, IFRD2, ACOX2, COA4, PDCD5, ABCE1, ANKRD17, SIGMAR1, DDX54, MRGBP, BIRC5, TKFC, PPP2R3C,
UNG, COX6B1, NOC3L, RWDD2B, ZMYM3, IQGAP2, COL6A3, FXN, PSMB3, NUDT6, FAH, TCTN3, MRPS27, BCKDK, NEK4, WDR1, ERAL1, PMPCA, MTARC1, CARHSP1, GATD3, NELFB, ACY1, RPAP1, PFAS,
MRPL16, COASY, PRPF31, TSEN34, DHFR, ACTR1B, WDR18, RTRAF, MSRB1, SUOX, NDUFC1, METTL13, ATRAID, GCN1, YKT6, GEMIN6, ZBED1, SERPINA6, HLA-DRB4, ALDH18A1, GEMIN2, KIF4A, ZNF32, TARBP2, KPTN,
GINS2, LAMTOR2, MZT2B, CENPA, SEC61A1, DNAAF5, CTPS1, CIAO2B, CERS1, KDM1A, SUMO4, MSRB2, NUP210, TACC3, SUCLA2, PAICS, SPPL2A, NIPSNAP2, KIF18B, ERH, MRPS17, TM7SF3, CRELD2, UBA3, MKS1,
NCAPD2, FBXL2, SNRPA, HDHD5, NDUFB1, SPA17, CDC73, PDIA5, FGL1, TLR4, DTYMK, PM20D1, NPY, TMA16, ERBB2, NDUFA7, NDUFB6, MUS81, MAGED1, UBE3C, SERPINA1, PRKDC, LPGAT1, SLC30A9, SLC16A6,
NDUFS6, DAZAP1, STRA6, GNG4, SAMM50, METTL9, MRPL30, SLC25A4, HNRNPA2B1, E2F5, CTDSP1, MRPL34, ECT2, APTX, CTBP1, TTI1, APOB, ABCD3, CADPS2, MTX1, PHB1, BCS1L, U2SURP, HEBP1, MZT2A,
AKAP11, RPL36AL, CLTA, SMAD1, EIF4EBP1, PCYT2, TRIAP1, SEC23A, WASHC3, MRPS14, FGFR4, SEPTIN9, TPM1, UMPS, DCPH1, TIA1, UBE2M, MLST8, NDUFAF3, DHRS1, ATP5F1A, CNPY2, FAAP100, NRIP1, NUDT21,
DDX23, TRIM32, PLCB3, EML4, HOOK2, PRPSAP2, MSL1, TRMT5, TIMM8B, DHRS4, GTSE1, ICMT, GRSF1, NADK, PRPSAP1, TNFRSF6B, PAGR1, NME1, UBA5, TZMP1, GAMT, ILK, AGBL5, CCT7, PHKB,
SF3B3, ZMYM4, STX10, KDM5D, MMS19, EIF4E, NLRP2B, CYFIP2, ZNF580, SASH3, NDN, ATP5PD, RABGGTA, TUBB6, GCDH, ZNF83, RELN, TIMM13, GLB1, POLR2L, SLC25A40, HMGN1, ACADVL, OXSM, SNRPF,
SNRPE, SLC25A20, MAGEA2B, MTERF3, MFF, CD99, TYR, IL17RB, APOM, NUDT1, INTS13, HACD1, CASP3, FOXM1, RPS26, DCTN3, SMARCC1, CRTAP, APOA2, TSNAX, HDAC6, G6PC3, PSME3, PROS1, SERPIND1,
NAE1, TRAPPC4, ARPC5, YIF1A, NDUFB4, TMEM258, MAGEA12, PDSS1, RNPEP, ESPL1, NEK2, UQCRFS1, NTHL1, BCKDHB, SLC29A2, ANTKMT, LOC124907782, SLC17A9, VIL1, EMC6, MRPL57, DEXI, MCM3, MLYCD, EEF1E1,
VPS72, GMPPA, ACTR10, RPL41, ECHS1, MTTP, UBL5, GSTK1, LMNB1, HAUS4, KANK1, GYS1, CBR4, HTR1F, QTRT1, ECSIT, ANKRD27, FLOT2, RAP1GAP, DNPH1, DARS2, PIP5K1B, TESC, RANGRF, ALDH1B1,
ITGB5, MED24, PPIH, SLC35F2, ALDH7A1, MYG1, TPCN1, ORAI3, ZNF747, EI24, UTP20, PLCXD1, SMARCC2, CAPN15, RBFA, WFS1, MECR, BRCA1, CUEDC2, CATSPERZ, RIOX1, RPS18, TRPC4AP, HDAC4, CA9,
LRRC61, NPM3, RPL23A, TRIM6-TRIM34, EEF2KMT, ITPA, FEN1, PTGER2, NPY5R, ADSL, STAT5B, APOA1, POLR2F, LRBA, COMMD8, MRPS30, GTPBP6, PIPOX, JMJD4, PEG3, COPS4, SPTSSA, ETV4, EDC4, RAMP1,
PHYH, F7, SDHC, CCDC51, RPS29, ATP5F1D, FARP1, TBL1X, EHBP1, RACGAP1, PPA2, TMEM106B, SORL1, CDC7, ABHD14A, SELENOT, CXADR

Gene set: CRCGN013_HEPG2_24H:G15
withaferin-a 5.0 um perturbation at 24 h in HEPG2 (Carcinogenome)
